BRD-K46056750_AZD-7762_BT20_3_h_3.33_um
Homo sapiens, Harmonizome dataset LINCS L1000 CMAP Signatures of Differentially Expressed Genes for Small Molecules

Set type: small molecule perturbation
Association: gene-small molecule associations by differential expression of gene following small molecule perturbation
Measurement: gene expression by L1000 assay

Increased expression (23):
SPINK1, FOXF1, SST, TSC22D3, PROM1, KDM3A, ZNF274, PXMP2, AGT, GAS1, PDE4B, MAGEA3, MAGEA6, GOLM1, GPM6B, RGL1, OLFM4, MARCKS, VAV3, PTN, FXYD6, MEIS2, COL11A1

Decreased expression (31):
1060P11.3, ADGRF5, ADM, ALDH1A1, AQP3, BEX3, BGN, CCN1, CCND1, CDH3, DUSP4, DUSP5, EGR3, FOLR1, FOSL1, ITM2A, KLF4, LGALS3BP, LPCAT1, MAL, MALL, PODXL, PPL, SLC2A3, SPEN,
SPRED2, STEAP3, THBD, TKT, TNFRSF11B, TPD52L1
